BRD-K25340465_OSI-930_MCF7_24_h_1.11_um
Homo sapiens, Harmonizome dataset LINCS L1000 CMAP Signatures of Differentially Expressed Genes for Small Molecules

Set type: small molecule perturbation
Association: gene-small molecule associations by differential expression of gene following small molecule perturbation
Measurement: gene expression by L1000 assay

Increased expression (30):
- 1060P11.3
- ANXA1 (annexin A1)
- BPHL (biphenyl hydrolase like)
- CCN2 (cellular communication network factor 2)
- CD44 (CD44 molecule (IN blood group))
- CD55 (CD55 molecule (Cromer blood group))
- CHL1 (cell adhesion molecule L1 like)
- COL5A2 (collagen type V alpha 2 chain)
- CRISP3 (cysteine rich secretory protein 3)
- CYP1B1 (cytochrome P450 family 1 subfamily B member 1)
- DUSP3 (dual specificity phosphatase 3)
- DUSP4 (dual specificity phosphatase 4)
- DUSP6 (dual specificity phosphatase 6)
- FOSL1 (FOS like 1, AP-1 transcription factor subunit)
- FZD7 (frizzled class receptor 7)
- GPM6B (glycoprotein M6B)
- GREM1 (gremlin 1, DAN family BMP antagonist)
- LOXL1 (lysyl oxidase like 1)
- MAL (mal, T cell differentiation protein (MAL blood group))
- NEBL (nebulette)
- PFKFB3 (6-phosphofructo-2-kinase/fructose-2,6-biphosphatase 3)
- PHLDA1 (pleckstrin homology like domain family A member 1)
- PLAC8 (placenta associated 8)
- PTGER4 (prostaglandin E receptor 4)
- PTPRC (protein tyrosine phosphatase receptor type C)
- RAB4A (RAB4A, member RAS oncogene family)
- RCAN1 (regulator of calcineurin 1)
- SCCPDH (saccharopine dehydrogenase (putative))
- SCGB2A2 (secretoglobin family 2A member 2)
- UGT2B28 (UDP glucuronosyltransferase family 2 member B28)

Decreased expression (33):
S100A8, PPP1R3C, RNF128, PEG3, ADAMTS1, HEBP1, GJA1, EFNB2, BNIP3, GHR, HLA-DQA1, PLBD1, HSPB8, DLC1, COX7A1, RNASE1, FN1, SLC25A14, DEPP1, EFS, GDF15, REEP1, PMM2, ANK3, CHI3L1,
EPHA3, TMEM100, TSC22D1, SFTPA2, TBX2, HAPLN1, PRR15L, CLDN18
